Define Inhibitory Lxrs Pparg GSE77039 3
Homo sapiens, Enrichr library RNAseq Automatic GEO Signatures Human

Study: GSE77039
Set type: genes differentially expressed between conditions of a GEO RNA-seq study

Up-regulated or higher (250):
AACS, ABCA1, ABCC2, ABCC4, ABCD1, ABCG1, ABCG2, ABO, AC004754.3, ACAA2, ACACA, ACOT11, ACSL1, ACSL3, ACSL4, ACSS2, ADAM19, ADAM9, ADM, AGTRAP, AIFM3, AKR1C3, ALDH3B1, ALOX5, AMFR,
ANXA2, AOC1, ARHGEF26, ARL6IP5, ATOSB, ATP2B4, B3GALT4, B3GNT2, B4GALNT1, B4GALT5, BRWD3, C1QTNF1, CA2, CACNB1, CACNG4, CAMK2G, CAPG, CARNS1, CBX7, CCDC9B, CD14, CDCA7L, CDON, CHRD, CLEC3A,
CLIC3, CLIP2, CNN3, CORO2A, CPT1A, CPT2, CTSD, CTSL, CXADR, CYP4F11, CYP4F12, CYP4F3, DBI, DBNDD1, DBP, DMKN, DSC2, DSG2, EEIG2, EHBP1, ELOVL6, EML2, ERBB2, ESAM, FAM151A,
FASN, FDFT1, FDPS, FGD3, FGFR2, FHL3, FLVCR2, FNDC11, GABRP, GALNT6, GATA2, GCGR, GCKR, GJB2, GPX3, GRAMD1B, GRAMD4, GRB7, GRHL3, GRK5, HAS2, HCN3, HDHD3, HFE, HHLA2,
HIBADH, HRCT1, IFITM10, IGFL1P1, IGLON5, IL17RC, INPP4B, INSR, IQSEC1, IRF2, IRF5, KAZALD1, KAZN, KCNMB4, KLHDC7A, KREMEN1, KRT89P, LBHD1, LGALS9, LGR6, LINGO1, LPCAT3, LPIN1, LRRC66, LTBP1,
LTBP2, MAOB, MAPK13, MAPK14, MAPK3, MBIP, MCAM, MELTF, MGAT3, MGST1, MIR1199, MT1E, MT2A, MUCL3, MVP, MYLIP, MYLK, MYOM3, NFKBIA, NKD2, NOL4L, NPSR1, NR0B2, NR1H3, NWD1,
OAF, ORMDL3, PACSIN3, PANX2, PAQR8, PAX8, PCSK9, PERP, PGD, PGM1, PHF1, PIK3AP1, PIM1, PINK1, PITPNC1, PLD2, PLPP2, PLTP, POLM, POU2F3, POU3F1, PPARA, PRKCA, PRKCD, PROM2,
PTGS1, PTPRE, PTPRR, PYGL, RAB11A, RAPGEF5, RCAN3, REN, RHOF, RNASE1, RNF145, RNF208, RP11-295K3.1, RTN2, S100A14, S100A4, SCD, SCNN1A, SCRN2, SEMA3A, SEMA4D, SEMA4G, SERINC5, SH3PXD2A, SHF,
SLC16A3, SLC1A1, SLC22A3, SLC23A2, SLC25A35, SLC25A3P1, SLC29A3, SLC2A6, SLC46A3, SLC67A1-AS, SLC6A20, SNN, SPECC1, SPTLC2, SREBF1, SRMS, ST3GAL5, STARD4, SYNE4, TCEAL1, TCEAL3, TGM2, TIMP2, TLCD4, TM4SF1,
TM4SF4, TMCC3, TMCO6, TMEM135, TMEM37, TMEM51, TMT1B, TMX4, TNFRSF25, TNFSF10, TRIB2, TRIM29, TSKU, TSPAN1, TUBB3, TWF2, UAP1L1, UPK3B, VAT1, VSIG10, VSIG10L, WFDC2, WWTR1, ZCCHC24, ZNF185

Down-regulated or lower (250):
AARSD1, AASDHPPT, ABCF2, AC245100.1, ACTL10, ADCY5, AEN, AGFG1, AP5S1, ARHGEF11, ARID3A, ARL14EP, ARMC5, ARMC8, ATOH8, ATXN7L2, AVPI1, B3GNT6, BAG1, BBS5, BDP1, BMP2, BYSL, C15orf40, CABLES1,
CAMSAP2, CBFA2T3, CCDC198, CCNJ, CDC73, CDK8, CEBPZ, CELSR1, CEP83, CHAMP1, CHD1, CIMIP2C, CLOCK, COA7, COBLL1, COL4A2, COPS3, COX20, CPSF2, CRCP, CRY1, CTC-281F24.3, CTU1, CXCL1, CXCL8,
DCUN1D5, DDX20, DDX27, DDX52, DDX56, DDX6, DLGAP4, DLL1, DLL4, DNLZ, DNTTIP2, DOK7, DR1, DUSP14, DUSP2, E2F7, EIF3J, EIF5A2, ELK4, EMG1, ESF1, F3, FAM149A, FASTKD2, FASTKD5,
FCGBP, FOSL1, FOXA1, FOXD1, FOXN2, GABPB1, GAR1, GFM1, GLCCI1, GLRX2, GLS, GNL2, GNL3, GNL3L, GNPNAT1, GUF1, H3-3B, HOMER1, HRH1, IBA57, IER5, IFFO2, INSM1, INTS12, INTS15,
INTS7, IRX5, KLHL18, KPTN, KRT15, LAMA3, LANCL2, LIN7C, LRIF1, LTV1, LYSET, MAFK, MAMDC4, MAP3K4, MARCHF3, MBNL1, MDM2, MEX3A, MEX3B, MIS12, MORC3, MRPL15, MRPL42, MRPL50, MRPL57,
MRPL58, MYC, MYO9A, NAB1, NAT10, NCBP1, NCBP2, NCOA5, NDUFAF4, NEURL1, NFKB1, NFYA, NIP7, NKRF, NOC3L, NOCT, NOP16, NOP2, NOSIP, NUDT16L1, NUFIP1, ODF2, OSGIN1, OTUD4, OTUD6B,
PAWR, PDCD10, PDCD11, PDE7A, PDF, PELO, PHPT1, PIK3R3, PIM3, PNO1, POGK, POGLUT1, POLR1F, PRDM11, PRICKLE1, PRPF38A, PSPC1, PTP4A1, QTRT2, RABEP1, RAE1, RAP2B, RAP2C, RBMXL1, RDH10,
REV3L, RGCC, RGMB, RIOK1, RMC1, RNF34, RPF2, RPP38, RPS6KB1, RRP1, RRP12, SEMA3C, SLC16A7, SLC25A33, SLCO5A1, SMG1P2, SMG9, SMIM13, SMIM7, SOX4, SPRY2, SRPRB, SRSF7, SSX2IP, TADA2A,
TAF1A, TAF3, TAF4B, TAF9, TFB2M, TFCP2, TGFBI, THUMPD2, TMEM131L, TMEM170A, TNRC6C, TOMM70, TOP1, TOX3, TRA2A, TRA2B, TRAF3, TRMT44, TRMT61A, TTC4, TWNK, TXLNG, UBIAD1, UBN2, UBP1,
UTP15, UTP23, UTP25, UTP3, VASN, VWA5B2, WDR36, WDR43, YRDC, ZCCHC2, ZCCHC3, ZNF146, ZNF202, ZNF215, ZNF281, ZNF317, ZNF414, ZNF576, ZNF614, ZNF644, ZNF784, ZNF800, ZNF805, ZNF845, ZNRD2
